Organism: Homo sapiens
Source: DSigDB
Evidence: expression signature from Connectivity Map microarrays

Down in HL60 cells (2):
CXCL8, TMED2

Down in PC3 cells (2):
- ANP32A (acidic nuclear phosphoprotein 32 family member A)
- CEP350 (centrosomal protein 350)

Up in PC3 cells (5):
- ATM (ATM serine/threonine kinase)
- GINS4 (GINS complex subunit 4)
- GNL3L (G protein nucleolar 3 like)
- LRRC37A3 (leucine rich repeat containing 37 member A3)
- ZNF652 (zinc finger protein 652)

Compound: dacarbazine
